# LETM1

Organism: Homo sapiens
Source: Harmonizome dataset CM4AI KOLF21J CRISPRi Gene Perturbation Atlas
Set type: gene perturbation
Association: gene-gene perturbation associations by differential expression of gene A following perturbation of gene B
Measurement: gene expression by RNA-seq

leucine zipper-EF-hand containing transmembrane protein 1. This gene encodes a protein that is localized to the inner mitochondrial membrane. The protein functions to maintain the mitochondrial tubular shapes and is required for normal mitochondrial morphology and cellular viability. Mutations in this gene cause Wolf-Hirschhorn syndrome, a complex malformation syndrome caused by the deletion of parts of the distal short arm of chromosome 4. Related pseudogenes have been identified on chromosomes 8, 15 and 19. [provided by RefSeq, Oct 2009] (NCBI Entrez Gene Database, 3954)

Increased expression (273):
CD6, SGPP2, CCL5, UCP1, SIGLEC1, SCNN1G, FAM221B, ADAMTSL5, ABCG4, GUCY2D, DRP2, B3GALT2, DDN, PNMA5, CRB1, LURAP1L, TXLNB, SLC6A1, SLC5A9, VTN, CTRL, KLRK1, BTN1A1, NANOS3, CX3CL1,
ZEB2, GNAT1, FSCN3, CD164L2, PRSS27, CTAG2, CD22, PSD2, IRX3, IRX4, GGN, CLNK, TNS2, TAS2R46, PF4V1, CFAP54, HES2, CATSPERH, RGPD1, CRIP1, F2, GNRHR, LRRC61, PRDM16, CAPS,
PTGS2, SULT6B1, KISS1R, GYS2, AMDHD1, LDHD, SPMIP10, TMOD4, GBP6, GBP3, PROP1, SRGN, FOXN4, OR1C1, MYEOV, FOXC1, OR51M1, GATA1, PSPN, NFIX, IRAG2, SPATA31F3, CIROZ, SPMIP9, STRIT1,
C20orf204, SEPTIN12, ATP5MGL, CFAP141, CLXN, EEF1AKMT4, GGTA1, CSAG3, NDP, CCDC42, CLDN5, TUBA3D, GGT5, PCDHA7, ACOT1, ACTL10, TMEM229A, DDX47, COL19A1, GJA9, HLF, LGALS7B, IRF4, PTGDR2, HNF1B,
LRRC73, C7orf57, OR2L2, KCNT1, ARHGEF38, RUNX3, AKR1E2, TACSTD2, THPO, BIK, FAM90A26, SLX1A, IL17REL, CPA5, CDH10, CBX8, MAB21L1, SNX31, EMP1, ENTPD8, HCLS1, VWA3A, ISL2, THBD, P2RX3,
TRADD, ITGBL1, ARHGAP20, TUBA8, OR56A3, POF1B, OTC, ADGRA1, AQP3, KLF1, WFDC6, HAVCR1, PLA1A, KLK11, PGR, PFN4, EFCAB12, SERPINB4, TESC, TTC22, C22orf31, GJC2, BTG4, OR52N1, UPK1A,
HOXA7, PENK, TEX11, HLA-DQA1, VSTM1, FGR, CFAP61, TF, RASL11A, TPPP3, ACSBG2, PDCD1LG2, AGAP2, CHST5, FZD1, FITM1, KCNH6, LCP2, MAGEA11, COL11A2, SERPIND1, CIDEA, ADIRF, RORB, CARD9,
FCN3, LPAR5, RTN4RL1, AGR2, ALOX15B, ALAS2, THEM6, APOH, NPIPB15, CD80, CLCNKA, ACAN, CLCA4, ADTRP, C22orf15, NTPCR, HACL1, COX6B2, NPR2, SBK2, ITGB5, RPL12, SLC50A1, PTMA, ACTB,
FEM1A, ALKAL2, NRDE2, PBDC1, FABP12, RINL, KCTD21, PCMT1, CNGA4, PIK3C2B, CFL1, CITED1, GAN, POLR1B, CDK5RAP1, DDTL, XKR8, INPP5D, GTPBP10, UCHL1, RFLNB, GNB1L, UPK3BL1, RUVBL2, UQCRH,
RAB30, ELOA, CDC5L, MKRN2OS, ANKIB1, FUOM, CETN3, RPLP1, NCOA4, GNAI3, UCHL5, COQ9, CERS6, NR6A1, DCUN1D4, SLC38A4, LAPTM4A, COG6, WDFY1, ARMCX5, MAF, SRP14, NOTCH2NLA, HTR2B, RIN1,
ZP3, HLA-A, MLIP, ENO3, CCDC110, SLC38A8, PIK3R4, CLIC1, MARCHF2, OSBPL10, BCAS4, FAM53B, UQCC3, PEMT, CHMP2B, LOC122455342, CUEDC1, P4HA1, ZNF598, RPRD1B, EML6, RNF185, RNF7

Decreased expression (138):
FAM169A, SOX6, SYNPO, NTMT2, HRH3, PTH2R, PSD, ZYG11B, SCAMP2, LTBP3, OPLAH, SLC35A2, RHOBTB2, GRID1, PRAF2, GOLT1A, TMBIM1, ANKRD46, FAM47E, ABCG2, NGFR, ABLIM2, FANCB, TSKS, GRHL3,
FGF16, CIITA, CCDC196, ZNF230, STOML1, FAM216B, HSD3B7, PLXDC1, LRCH1, SMPDL3A, SPN, C5orf58, PADI3, CXCL2, FRMPD2, ZNF319, PIWIL2, RSPH10B, RUMY3, TAMALIN, RBM20, GDPD5, H2BC13, FAM151A, CCNP,
RAD9B, GPAT3, OPRM1, PABPC1L2B, AJM1, GAGE10, CEACAM19, AHNAK2, LIG4, MPRIP, TUBGCP3, SHQ1, PAOX, CHRNA3, SEC14L4, CBY3, SPIRE2, ZNF525, EPS15L1, ROR2, SMARCAL1, ARHGEF7, ZFYVE26, PEAK1, NMNAT1,
SIRAL2, TNNC1, ADCK5, GCNT7, H2BC17, GEM, EP300, WWC1, SUSD3, TAOK1, PAIP1, KNOP1, CPT1B, CDNF, PIGF, LYSMD1, CD99, DUSP22, ZNF431, CCSER2, ASF1B, CCNT1, KCNH8, IK, H2BC7,
OTOGL, USP22, PRPF4, IGF1, TP53I13, NBPF3, PPP4R3A, POLB, RPN1, PSME2, PIGM, APCDD1, CDCP1, KCNT2, MRPL9, CDC26, NUP62, CNOT10, FURIN, GPCPD1, SNRNP35, KRT18, PGAP6, WIPI2, DRAXIN,
DCAF16, AMD1, SPIRE1, MOB1A, GMDS, MYB, ZSCAN10, TRIM25, IMP3, WDR83, NET1, TAF13, C17orf75
